# Talc_NCI-H2030

Organism: Homo sapiens
Source: Harmonizome dataset Tahoe Therapeutics Tahoe 100M Perturbation Atlas
Set type: drug perturbation
Association: gene-drug perturbation associations by differential expression of gene following drug perturbation
Measurement: gene expression by RNA-seq

Talc perturbation in NCI-H2030 cell line (Tahoe Therapeutics)

Increased expression (100):
MT2A, FTH1, PDE4D, PM20D1, FTL, RPL23, WWOX, RPL19, RPS12, WDR43, NPM1, RPLP1, RPL4, EIF1, TMSB10, GRAMD1B, ROBO2, TFPI, RPL26, RPL36, HSPA5, RPS8, RPS2, PTMA, ATP5F1E,
TM4SF1, RPL37A, RPS19, ATF4, RPL9, RPL12, SEMA3C, PFDN2, RPL34, NNMT, RPS27A, DNAJC1, KLF6, RPLP2, TPT1, VEZT, PPP2R2A, ZNF804A, RPL17-C18orf32, NTN4, MARCHF6, COXFA4L3, OSMR, RPLP0, RFWD3,
RACK1, RPL27, LGALS1, ZSWIM6, RPS21, BIRC2, RPS17, RPL11, CAMTA1, RPL31, OLA1, RSPO3, RPS20, STAT1, RPL18, RPS15, EIF3H, RPS23, PPP6R3, ITGA2, RTN4, VAPA, BMP6, RPL37, IMMP2L,
RPS14, KYNU, ROMO1, RPS10, FOXJ3, NME2, LOC102724023, RPL13A, H1-4, DCBLD2, HNRNPH1, XRN2, NUDT21, ZC3HAV1, RPS6, RPL10A, ABCC2, RB1CC1, AREG, AGO2, RPL8, NAMPT, ANKRD12, UBA52, CTNNB1

Decreased expression (100):
VIM, ERO1A, HSP90AA1, IGF2, PABPC1, TXNRD1, PKM, LDHA, POTEF, GPRC5A, FMNL2, FLNB, RPS4Y1, HDAC9, KTN1, ERBIN, IGFBP3, BIRC6, PYGL, UBASH3B, HSP90B1, UTRN, DYNC1H1, CITED2, CMIP,
AKAP13, EEF2, TPM4, STAT3, SLC2A3, ASH1L, P4HB, KDM5B, EGFR, IQGAP1, MYOF, CALR, COPA, MAML3, TPM3, PTK2, RBPJ, KMT2E, ARHGEF28, MARK3, ZNF207, MAP1LC3B, YWHAZ, BASP1, HSP90AB1,
SCD, PFN1, TBL1XR1, RHOA, KIF5B, TMOD3, ACTR2, SLC38A2, PDIA3, DOCK4, SVIL, GLG1, ENO1, SYNE2, PTPN14, NDRG1, TPM1, PHF20, NFAT5, TOP2A, CAP1, YY1, XRCC5, HMGA1, RBM25,
FGB, FOCAD, ARF4, MYADM, TAGLN2, THSD4, EXT1, VDAC1, S100A6, GAPDH, KCMF1, SAMD4A, GGNBP2, ASAP2, HNRNPU, STRN3, THBS1, LANCL1, BZW2, TBC1D19, SBF2, LPP, PTGS2, USP34, SRP54
